Set: Ditolylguanidine
Species: Homo sapiens
Database: Enrichr library LINCS L1000 Chem Pert Consensus Sigs
Set type: genes differentially expressed after treatment with a drug or compound
Resource: https://maayanlab.cloud/sigcom-lincs/#/Download

Up-regulated or higher (247):
ACAT1, ACTA2, ACTG2, ADA2, ADAMTS1, ADAT1, ADD3, ADGRG6, ADI1, AFF1, AFG2B, AHNAK, AKAP8L, ALB, ALCAM, ALDOC, ANKRD11, ANO1, ARG1, ARHGEF6, ASXL2, ATP10D, ATP11B, BBOX1, BGN,
BHLHE41, BICD1, BMP2, BNC2, C1QL1, C1R, CAMK2N1, CAPRIN2, CASP10, CAST, CCL5, CCN1, CCN2, CCNF, CD40, CDC42EP3, CDK14, CDK5RAP3, CEP350, CFAP45, CFH, CFI, CIAO3, CLEC2B, COBL,
COL6A2, CRISP3, CSGALNACT1, CSRP2, CTSO, CUEDC1, DCPH1, DCUN1D4, DDAH1, DDX21, DEGS1, DHRS7, DIO1, DKK1, DMTF1, DMXL2, DNAJB2, DOCK10, DPYD, DTL, DYRK3, EFHC1, EIF3A, EIF4H, EIF5A,
ENPP1, EPN2, ERAP2, EXOSC4, F12, FABP4, FABP7, FAIM, FAM234B, FAP, FBXO9, FGFR3, FGL2, FMO1, FN1, FNDC3B, FUBP1, FZD1, FZD10, GATM, GLG1, GLIPR1, GOLGA8A, GOLGA8H, GPAA1,
GPM6B, GRAMD1C, GREM1, GRWD1, GSPT2, GUCY1A1, GZMA, HELLS, HLA-DQA1, HMGN5, HOXA5, HOXB2, HOXB7, IFRD2, IGFBP4, INHBA, IQGAP1, ITGA4, ITGAE, KHDRBS3, KRAS, LAMP3, LAMP5, LAPTM4B, LPXN,
LUC7L3, LY75, LYN, MAMLD1, MBNL1, MDFIC, MGP, MTF2, MYBL1, MYCN, NANOG, NBL1, NCALD, NEFM, NFE2L3, NFIB, NOTCH2NLA, NR1H2, NRCAM, NUDT11, NUDT9, NUSAP1, NVL, OBSL1, OLR1,
OPN3, ORM1, P2RX5, PARP8, PBX3, PCNA, PDLIM4, PDZK1, PHC1, PHIP, PILRB, PITPNC1, PITX1, PLK2, PLP1, PLPP3, PODXL, POU4F1, PRKAR2B, PROM1, PRR15L, PRRC2C, PRRX1, PSMD4, PTK2,
PTPRZ1, RARRES1, RASGRP1, RBP1, RCAN1, RECK, RESF1, REV3L, RFC2, RFC5, RGS4, RNASET2, RNF128, RPS6KA1, RRAGD, RRS1, RSRP1, S100A9, SACS, SDC2, SEMA6A, SERINC5, SERPINA3, SERPINI1, SFRP1,
SFRP4, SGK1, SLC15A2, SLC1A1, SLC35D1, SLC4A4, SLC75A1, SLPI, SMARCA2, SMARCA4, SMC1A, SMYD2, SNAI2, SOSTDC1, SPARCL1, SPG11, SPINT1, STAP2, STC1, SYNJ1, TACSTD2, TAGLN, TARBP1, TCTN1, TECR,
TERF1, TFF3, TFPI2, THY1, TJP2, TMEM45A, TMT1A, TNFRSF11B, TPPP3, TSPAN5, TYMS, UGCG, UPF3B, VLDLR, VNN1, WDR19, WDR6, WWTR1, ZBBX, ZBTB20, ZIC1, ZNF692

Down-regulated or lower (244):
ABCC3, ACTB, ADAMTS5, ADORA2B, AGR2, AKR1B10, AKR1C3, AKTIP, AOC3, AREG, ARG2, ARMCX3, ARMCX6, ASNS, ASS1, ATP10B, ATP5MC3, ATP5PF, ATP9A, AVPI1, BST2, BTG3, C2CD2, CASP8, CCDC92,
CCK, CCL20, CCNB1, CD34, CD3D, CD55, CEACAM1, CEACAM5, CEACAM6, CEMIP, CHN1, CLEC3B, CNDP2, CREG1, CRISPLD2, CSTA, CTSE, CXCL2, CXCL3, CXCL8, CYFIP2, DAAM2, DAPK1, DCN, DDX3Y,
DFFA, DHCR7, DLST, DNAJC12, E2F2, E2F5, EEF1A2, EFNA5, EGFL6, EIF1AY, EIF2AK3, EIF3M, EPS8L1, ESRP1, EXT1, FABP1, G6PD, GAB2, GABRE, GALNT2, GAREM1, GDF15, GLRX, GLRX3, GNAI1,
GNAS, GPA33, GPER1, GPX2, GRK5, GTF2H5, HACD1, HBD, HERPUD1, HGF, HMOX1, HSPA1A, HSPB7, HSPE1, IFI27, IFI6, IFITM1, IFITM3, IGFBP2, IGSF1, IL1RN, IL6, ISCA1, ITGB1BP1, ITIH5,
ITM2A, JMJD6, KDM5D, KLF5, KRT14, KRT20, LAMB3, LDB3, LGALS3, LGALS4, LGR5, LPAR1, LSM1, LSM5, LUM, MAGEA3, MAGEA6, MAP7, MAPK13, MCAM, METTL5, MFAP5, MICAL2, MMD, MMP12,
MN1, MOAP1, MRPS16, MSX1, MT1E, MT1F, MT1G, MT1H, MT1HL1, MT1M, MT2A, MTA1, MTMR11, MUC5B, NARS2, NDFIP1, NDUFB1, NFE2, NPR1, NPTX2, NSDHL, OAS1, ORC1, OSBPL10, OXSR1,
PCCA, PCDH9, PCP4, PDGFC, PF4, PFKFB3, PGD, PHYH, PIGP, PLEKHM1, PLXND1, PMM2, POLR2L, POMP, PPBP, PPIC, PRELID3B, PRKRA, PTGS2, PXMP2, PYGL, QPCT, RAB11FIP1, RAB20, RAB32,
RAB38, RAD23B, RBM3, RGCC, RPP38, RRP12, S100A11, S100A14, S100A4, S100P, SELENOP, SERPINB1, SERPINB5, SERPINB9, SFN, SFTPB, SIAH2, SLC16A1, SLC25A15, SLC25A46, SLC27A3, SLC2A1, SLC7A11, SLC7A5, SLCO4A1,
SMAD1, SNCA, SOX11, SPINK1, SPINK4, SPP1, SRC, SSBP2, SST, ST3GAL5, STAB1, STC2, STIP1, STK39, SULT1A1, SULT1A2, SYBU, SYT11, TBL1X, TCF7L2, TIAM1, TIMM9, TIMP2, TIMP3, TMBIM1,
TMEM14B, TMEM186, TMEM35A, TMPRSS4, TNFRSF10B, TOX3, TPM4, TRAPPC3, TRIB3, TSPYL5, U2AF1, UBB, UBE3C, UGDH, UQCRC2, VTCN1, WDTC1, XK, YIPF5
